Organism: Homo sapiens
Source: Enrichr library RNAseq Automatic GEO Signatures Human
Set type: genes differentially expressed between conditions of a GEO RNA-seq study

Up-regulated or higher (250):
ABCB6 ABHD13 ABHD17B AC097374.2 ACKR1 ACTR6 ADAM12 AGL AK4 ALOX5 ANKRD35 ANKS1B ANOS1 ARL15 ARL5A ARL6 ARMC1 ARRDC4 ASAH2 ATP10B B3GNT4 BLOC1S5-TXNDC5 BMP7 BMPER BNIP3L
C1GALT1 C2orf69 CA8 CADM3 CAP2 CASD1 CCN2 CCPG1 CCSAP CD164 CD47 CDK5R1 CEBPD CFAP418 CFAP90 CHRNA5 CNN3 COLEC12 COMMD10 CPM CPNE4 CRIM1 CXADR CYCS DAGLA
DDHD1 DNAJB14 DNAJB9 DNAJC25-GNG10 DNER DPH6 DPY19L1 DRGX DYNLT3 EGLN1 EID1 EIF4E3 ELL2 ERBB4 ERO1A ESRRG ETFRF1 FGD3 FMN2 FOSL2 FPGT FSD1L FST FSTL5 FZD9
G2E3 GAL3ST1 GATM GLS GMFB GMIP GNG10 GOLT1B GPC4 GPR12 GPR143 GPR27 GRM3 GSDME HAUS6P3 HECA HECTD2 HES6 HINT3 HK2 HLF ID4 INO80B-WBP1 INSIG2 JAM3
JCAD KCNG3 KIAA1586 KITLG KRT20 KYAT1 LAD1 LHFPL3 LNPK LRCH2 LRRC28 LRRC43 LURAP1L LYPLA1 MAB21L1 MAL2 MAN1A1 MAP9 MAPKAPK2 MBNL2 MDK MGAT4C MICAL2 MOB1B MOB3B
MOBP MSANTD3-TMEFF1 MSMO1 MXI1 MYCL MYO5B MZT1 NAMPT NCALD NDFIP2 NEK7 NELL1 NFASC NMBR NPNT NR3C2 NRCAM NRIP1 NRN1 NUDT16L2P OXTR P4HA1 PACRG PALS2 PAM
PARP4P1 PCDHAC2 PCP4L1 PDE11A PFKFB4 PI4K2B PLD5 PLEKHA2 PLEKHG6 PLS1 PLXNA1 POU4F1 PPP1R16B PPP1R2 PRICKLE2 PRKCI PRKN PROK2 PROX1 PRR5-ARHGAP8 PTGS1 PTPRR PXYLP1 PYURF RAB12
RAB27B RASSF6 RBM24 RCAN1 RETREG1 RFK RGR RGS16 RNF138 RORB RP11-196G11.1 RP11-329A14.2 RP11-371A22.1 RP11-512M8.5 RP5-1009N12.1 RP5-850E9.3 RP5-862P8.2 RPE RUMY1 RUMY3 SC5D SCAMP1 SCOC SDHD SEPSECS
SGPP1 SHF SHROOM2 SLC12A7 SLC25A36 SLC25A46 SLC2A12 SLC35A2 SLC36A4 SLC45A3 SLC6A15 SLCO5A1 SMNDC1 SNAP25 SOX2 SOX5 SPTSSA SSX2IP STARD4 STARD8 STC1 STK17B STK32A STOX1 SYDE2
SYPL1 SYS1 SYT17 TENT4B THSD4 TM6SF1 TMC7 TMED7 TMEM158 TMEM161B TMEM263 TMEM35B TMEM64 TNFRSF1B TOX TPD52 TRAM1 UBE2W UNC5D VWA5B1 WDFY1 XXBAC-BPG32J3.22 XYLT1 YES1 ZNF680

Down-regulated or lower (250):
SYT9, ANXA6, COL9A2, MARVELD1, CRABP1, SLC35C1, AGTR2, LMOD2, HAPLN3, MAT2A, SLC8B1, DAND5, MFAP4, DCN, CFAP57, FRMD3, TMCC3, ITGA3, GPR85, MAS1, TMEM196, TMEM132D, CDH20, NRIP2, ACKR3,
AC010091.1, SCG2, TIMP3, FAM13A, ITGB1P1, IGHGP, DENND2A, LY6G5B, SEZ6L, SPARC, AC243587.1, TK2, HAND2, TAFA1, DLC1, CDKN1A, NOTCH1, POU2AF3, PFKM, SCN9A, TP53, KCNJ6, DCT, SV2B, HCN4,
ISLR, GLRX, ADAMTS2, TCEA1P2, IGHG3, CA11, KCTD11, H3P6, SSH3, ARHGAP6, ZNF521, ACP3, AP000275.65, MAFB, SLC7A14, RP11-697E2.7, RCAN2, MRAS, LOXL4, VASH1, ADCY6, SIDT2, ZBTB47, SPX, RABL2A,
STUM, ECEL1, PRRG2, LRATD2, FAM149A, GHDC, ASIC4, TRPM2, CELSR2, KLC2, SECTM1, SYNDIG1L, EGFR, SLC6A18, TFF3, NPPA, ABHD6, KCNMB2, IGHG1, RP11-15K19.2, ABTB3, ERFE, MTMR11, HLA-B, CCL19,
MAP3K12, ZBED3, CH17-260O16.1, ARPIN, MYOCD, NRG1, MFAP2, CNTNAP2, NDUFB5P1, TRPS1, DYNC2H1, DLL1, TAGLN2, NRP2, VCAN, MYO1H, RP11-452N17.1, TGFB3, REEP2, INKA2, TRIM61, BMF, MB, SLC38A5, CDH26,
AGPAT2, NTRK1, CDH4, SPDEF, MOCOS, ADORA1, TNC, INPP5J, FRMD6, PRSS53, MGLL, NOTCH2, STEAP3, TESC, FGF7, HLA-C, TRAC, CRTAC1, IGHG4, CPNE8, GNGT1, GRIK3, GPR63, DISC1, GRIN2B,
CTD-2410N18.5, GNG3, NHLH1, IFI6, SEMA3F, CWH43, SPTSSB, AHCYL2, MYO18B, PDGFB, SEMA3C, ADM, PHETA1, RXYLT1, MARK1, CSRP2, RP11-385J1.3, CXCR4, NUAK2, STX1A, AP1M2, SNPH, TGM7, NEUROD6, SLC2A5,
RNASEL, DNTT, BTBD17, LMO1, BRINP2, CKS1BP3, TPTE2, SLC6A19, HES1, ETHE1, IGHM, CRHR1, EN2, SGK1, MAFA, CTD-2501B8.1, GOLGA8Q, IER5, C1R, GFY, GAS2L1, STMN2, ZBTB12, COL8A1, GRIN2D,
SMAD3, LMO2, ITGA5, NOL4L, FLNC, IGHG2, ATP1B1, CDH18, PALD1, MMP15, RAMACL, COL11A1, HMGN2P5, TMSB10, CPNE6, IGSF22, DLX5, ISLR2, LAMA4, CENPM, MIA2, PGM1, PCDH7, FAM3C2P, SDC2,
DTX1, NEUROD2, INSRR, ZFTA, INSYN1, PTGIR, SYK, UBASH3B, CCNJL, UST, CD44, CBLN4, CHP1, COXFA4L2, MGP, RNF135, NTN4, ESRRB, GABRB2, TNNI2, CPAMD8, SOWAHA, TCN2, ALDH1A1, STKLD1

Gene set: Brd9 Mkl-1 Merkel Mcc GSE124861 2
Study: GSE124861
